Organism: Homo sapiens
Source: CM4AI KOLF21J CRISPRi Gene Perturbation Atlas, Harmonizome

Up-regulated genes (213):
GPR18, TLR6, FGF23, SUN3, RAD9A, PBX1, MS4A5, ATG12, PTMS, SRRM5, PDE1B, SPDYE3, SLC17A6, GJA9, CLEC4G, OXCT2, TTLL9, SAXO4, TTC34, IGSF3, FAM149B1, NTF4, DNAH1, TRIM55, NPFF,
ART1, C9orf152, UGT1A8, PRSS33, C17orf78, NECTIN4, BCAS1, C2orf72, PNMA5, FMO2, IKZF3, PLIN1, SMIM45, VEGFD, MUC13, FAM90A26, SLC25A52, ARL13A, GNB3, FZR1, LY6G5C, SETX, AKNAD1, LY9, AQP1,
CACNG3, KBTBD8, TTC16, RPS28, BTNL8, CCNC, ZAP70, MARCOL, ZNF492, GMFG, FLACC1, SETD6, GZMM, C22orf31, ERMN, COX7B2, C9orf57, DSTYK, CATSPERT, PARP15, ZFP42, FGF20, GMDS, TTBK1, LRRC46,
ADGRD2, COL11A2, H3Y1, NDUFB1, TM4SF20, FA2H, PPL, XK, MPZL2, AMER3, C11orf16, CRIP1, NRG4, MLIP, ARHGEF38, RPL21, DDR1, HPCAL4, CYTH4, TEKTL1, IL6, KCNA1, LOC124904542, CRB1, LYST,
IQCC, ALYREF, LY6L, FETUB, IQCN, TMPRSS6, DEF6, MAGEA9B, AHNAK2, GPX2, SLC37A2, RIMBP2, MSLN, RSRC1, PAGE2B, WDR93, ANKRD60, IRX5, LILRB4, ABCC9, RASGRP3, DGAT2, LGSN, NPC1L1, LOC102724877,
PARP3, GSG1, RAPSN, GRIN1, HSD17B1, RHEX, SPAG8, FHL1, NDST4, LSMEM2, FOXR1, CHRNA6, RPL37A, WFDC1, APLNR, GRK7, SLC10A6, ENTPD3, TMX4, MSC, IDO2, SARNP, DYNAP, GLT1D1, IGF1,
TNFSF13, SLA2, LUC7L3, ZFYVE26, PCDHGB2, HBA2, ACTG2, SBSN, TBR1, MGAM2, CIMIP4, G0S2, ZNF467, GOLGA6B, IFIT2, KCNT2, ZNF397, IL22RA1, RGPD1, DCAF8L2, SLC25A31, SLCO1C1, PCDHGA3, NGDN, BTBD19,
LMOD3, C1orf87, SCARA5, LRRC25, FOXD1, DACT3, PABPC1L2B, SOHLH1, TEX13C, RNF216, CCNB3, ZNF843, AQP7, TPTE2, ABCG5, C8orf74, FZD9, DSG2, CFAP44, PXK, NEUROD1, UBE2U, POLN, AFAP1, TIGIT,
PLET1, EXOC1L, USH1G, CYP26B1, PTPRC, CDKN2D, KCNA2, PHF20, PROX2, RHOXF2B, TECTA, RAB3C, INPP5D

Silenced gene: UBA52
